BRD-K66032509
Homo sapiens, Harmonizome dataset LINCS L1000 CMAP Chemical Perturbation Consensus Signatures

Set type: small molecule perturbation
Association: gene-small molecule associations by differential expression of gene following small molecule perturbation
Measurement: gene expression by L1000 assay

Increased expression (238):
MAN2B1, RARRES1, SPATA7, NME1, TSN, LSM6, GTPBP8, IKBKB, PROS1, PDSS2, NUDT6, TEAD1, KRIT1, DYNC2LI1, MEAF6, ERH, TCEAL1, MID1, ZNF226, GINS1, SMARCD3, DCAF13, ZC2HC1C, SPTLC3, ZNF248,
SLC16A6, ANAPC10, STAM2, NHLRC2, VAMP4, GSTO1, CDC7, MYCBP, RAB29, SUMO4, NR2F1, IFT70A, POM121L9P, LDLRAD4, DGUOK, SDR39U1, MR1, CLGN, LYRM1, GPN1, ZNF587, NFYC, KRR1, NPY6RP, LPAR1,
NEK4, KRT15, DCPH1, CFH, C1D, RBX1, LRRC40, COA3, UTP11, PFN2, METTL18, SSPN, RPGRIP1L, FZD1, ADAM9, C1RL, MED7, EYA1, SDHAF3, CDKN2AIP, RANBP1, SNRPN, SYNJ2BP, ITGB3BP, PFDN5,
IFT22, COQ3, CFAP69, BBS10, SSX1, PPIC, MATCAP2, TRAPPC13, COL4A3, DNAJC24, MAD2L1, MMP27, EREG, TRIT1, GHR, CCDC30, NSMCE4A, TTC12, ZBTB20, CUL5, USP14, IL7, PLA1A, DECR1, FRK,
LOC155060, MMACHC, RHOQ, ZNF395, C17orf75, IKZF2, TMEM106B, KLHL29, WSB1, CDKN3, MDM2, PHYH, LINC00339, IGFBP7, PCGF2, RPL37A, COPZ2, PLAGL1, GABRP, PDCL, PMPCB, SHOX2, LAMTOR3, TRMT61B, TNFRSF9,
STAMBP, DCUN1D1, ZNF639, SPA17, PSD3, IPO9, ARNT, RSRC1, CKS1B, ZNF107, RNFT2, PPIH, MOCS2, ANXA7, DCTPP1, TMEM14A, IL1R1, FKBP4, RAN, RBM28, DYM, ACADSB, THAP1, CENPX, PSMB6,
ZFHX4, PRAME, ZNF562, RAE1, NUBPL, PCMT1, ARHGAP5, ERMAP, VEZF1, DYNC2I1, SNAPC1, PAK1IP1, SRI, LARP7, CNTN1, EEF1AKMT3, FCF1, BBIP1, MRPL20, CISD1, OPHN1, LAMTOR5, MRPS14, EPPIN, RFPL3,
YEATS4, SLC16A4, FPGT, RFC4, THNSL1, NCBP2, LYPLA1, CFD, EIPR1, UEVLD, GRM6, DDX52, SLC24A1, KRT19, ATF1, NME7, BBOF1, FGB, PRRX1, CXCL2, PCOLCE2, TM2D1, MITF, NUP43, ZWINT,
ECT2, SCD5, NIF3L1, RASSF9, TRPC1, COMMD8, SNRPG, ITPR1, CDKN2C, PBK, EXOG, LYRM4, ENAH, STXBP3, TSEN2, ANKH, VBP1, TRAF3, LSM8, TMEM231, CILK1, GRK3, C10orf88, SF3B5, COMMD3,
DZANK1, PRKD3, CCZ1B, ZNF180, ORC2, ZNHIT3, GTF2H2B, IFT81, NETO2, AK4, FAM114A1, HOXA10, GPSM2

Decreased expression (291):
TMEM59L, ADAMTS7, COL4A2, CLDN6, CLTB, RAB35, ZFAND5, ROBO4, SNPH, ERF, ARF1, DAPK3, MEF2D, CPTP, SLC3A2, ISOC1, FFAR3, CLPTM1, PLD3, CUL3, UBE2S, EEF2, ZFAND3, PTCRA, EPRS1,
DNM2, CCND3, EPN1, RHOBTB2, GADD45B, PDZD7, NCDN, SLC15A3, SCARB1, RFX1, CHRNE, GNB2, TLL2, NPPA, TAP2, PSIP1, TBC1D17, CTF1, NDOR1, YKT6, FXR2, SH3BP1, EMD, MEX3D, PPP2CA,
JUNB, GSK3A, ACTA1, PLXNA2, SAP30L, NCLN, TENM3, PLXNB3, BRSK2, DOHH, PLAG1, BOK, OGDH, RGS6, ANXA6, PTTG1IP, SRCAP, LIM2, GHSR, ZNF574, SIX5, TCF15, EVX1, ISOC2, BBC3,
MVD, HLA-B, CLIC3, KCNAB2, SLC9A3, GPR176, SH3BP4, TNFRSF17, CBX2, GPC1, CCDC88C, CASR, NR5A1, ABCD1, TJP2, SLC25A28, DRD4, SGTA, ACO2, TMEM259, REEP5, PLEKHJ1, CCT3, ADGRE5, MYOG,
MISP, SEM1, WNT7A, CORO7, MRTFA, GJD2, NFKBIL1, HAND2, ACTN3, CLN6, CDH15, GCM1, ADIPOR2, CHST8, HDAC5, FCN1, MFNG, NTN1, GRAP, TACR3, SAMHD1, PCDHA6, HRAS, GIPR, GFRA3,
HLA-G, PIK3R2, MMP17, PRDM14, ZNF365, CCDC9, SLC16A3, BSG, KLC2, PIN1P1, SYT5, DNAH9, CAPN9, MYO9B, PLPPR2, CSDC2, FBXW11, TBX4, SNAPC2, MAPK8IP1, GNA14, AAMP, FEZ1, TFE3, PRODH,
FLNA, IQGAP1, TIMM44, SLC6A9, FADS3, MRM1, KCNAB3, CNMD, CNNM2, SYMPK, ZNF668, TMEM115, CDKN2D, EHMT2, AGPAT1, PPP1R15A, MAP2K2, RNF208, PRRC2A, FOXRED2, MYL7, SLC26A6, ZYX, MAST1, PDGFB,
SLC4A3, NAPA, ITGB1BP2, CNOT3, CDC34, ST6GALNAC4, TEF, GLI3, MBD3, RBBP6, SLC12A9, KCNJ4, STMN4, APOBEC2, RDH8, ABCB8, HOXC13, PGBD5, VWA7, PLEKHM2, FKRP, BYSL, TMED9, FAM53C, SPTBN4,
CACNB3, ACTN1, CEP85, ATG9A, SIRT2, ELL2, DYSF, NACAD, EDF1, PAPSS2, NEDD9, FOXH1, MFGE8, ATOH1, TNFRSF12A, PSD, HNRNPUL2, EFNA1, CDT1, GPR173, CBX4, CRYAA, TGFB1, KCNC2, NECTIN1,
MPIG6B, NELL2, PPY, KCNG2, CLN3, ZNF263, DDX49, CIC, METRN, APOBR, SCN2B, GLI1, NRGN, CALCB, FSD1, CGB3, PITPNM1, TONSL, WNT6, SH3BP2, SLC7A5, HLA-E, CYP11A1, AGPAT5, YIF1B,
DNASE1L2, MYH8, DTX3, KDM2A, S1PR2, ST3GAL4, PLEC, TYRO3, ZRSR2, FOXN1, KIAA1549L, TGM2, CRLF1, POU3F1, POLRMT, CDA, PNMA3, FKBP15, ATP13A2, ECPAS, ATP5F1D, VAMP1, MAG, ZBTB7B, FURIN,
PCBP3, AP2A2, SSNA1, WARS1, FZR1, ZNF428, GDPD2, ATG13, UQCRC1, NDST1, FAM110D, HEYL, LIMS2, PRKCG, MLNR, APOL5
